Set: tibolone 444008 human GSE12446 sample 3204
Species: Homo sapiens
Database: Enrichr library Drug Perturbations from GEO
Study: GSE12446
Set type: genes differentially expressed after treatment with a drug or compound
Resource: http://www.ncbi.nlm.nih.gov/geo/

Up-regulated or higher (287):
ACSL5, ADH5, AGR2, AGR3, AHCYL1, AKAP19, ALDH1A1, ALDH1A2, ANAPC4, ANXA1, ANXA2, ANXA5, APCDD1, APOD, ARPC3, ASRGL1, ATOSA, ATP1B3, ATP5F1B, ATP5F1C, ATP5F1E, ATP5IF1, ATP5MK, B2M, BASP1,
BEX3, BTN3A2, C12orf75, C1orf54, C3, CAPNS1, CAPS, CAPSL, CAT, CCDC146, CCDC74A, CD24, CD81, CDCA7, CEL, CEMIP, CETN2, CFAP126, CFAP263, CFAP276, CFL1, CIMAP3, CIMIP1, CKB, CLDN3,
CNTN3, COL15A1, COL1A1, COL1A2, COL3A1, COL4A1, COL4A2, COL4A5, COL5A1, COL5A2, COL6A3, COX6C, CPM, CPXM1, CRIP1, CYAT1, CYP1B1, CYSTM1, DCAF6, DEFB1, DNAJC10, DYNLL1, DYNLRB2, DYNLT1, ECM1,
EEF1A1, EEF1A1P9, EFHC1, ELP3, ENPP3, ENTREP1, EPCAM, EPHX1, ERLN, ERRFI1, F13A1, F3, FAM174A, FAM81B, FLRT2, FN1, FSTL1, FTH1, FTH1P5, GABRP, GAPDH, GASK1B, GDA, GET1, GJA1,
GMNN, GNG11, GNLY, GON7, H2AC19, H2AC6, H2BC12, H2BC5, H3P6, HADHB, HBA1, HIGD2A, HLA-A, HLA-B, HLA-C, HMGCR, HMGN2, HMGN3, HNRNPA3, HOMER2, HOXA10, HSP90AA1, HSPB1, IFI27, IFITM3,
IGF1, IGFBP2, IGFBP4, IGHG2, IGK, IGKC, IL1R1, ISOC1, ITGAV, ITM2B, JAZF1, KIAA1210, LAPTM4A, LGALS3BP, LGMN, LINC00621, LMO2, LOC100288985, LOC100505776, LOC100505937, LOC100506582, LOC100506777, LPAR3, LRRC46, MAGED1,
MARCKS, MGLL, MIF, MME, MMP26, MS4A8, MT-ATP6, MT-CO1, MT-CO2, MT-CO3, MT-ND2, MT-ND3, MT-ND4, MTPN, MXRA7, NDP, NFE2L1, NID1, NME5, NREP, NXN, OGN, OLFM4, OPHN1, OSTC,
OVGP1, P2RY14, PABPC4L, PAGE4, PAPLN, PAPSS1, PARM1, PCAT19, PCOLCE, PEG3, PERP, PGR, PGRMC1, PIGP, PIGR, PKHD1L1, PLA2G7, PLAGL1, PLEKHA5, PLPP3, PODXL, PPA1, PPIA, PPIB, PPP1CB,
PRR15, PSENEN, PTCH1, PTGDS, PTGS1, PTPRO, PWWP3B, QPRT, RBM6, RBP7, REV3L, RNASET2, RND3, RPL36A, RPL39, RPL41, RPLP0, RPS18, RPS2, RSPH1, RSRP1, S100A11, SAMHD1, SAT1, SCGB1D2,
SCGB2A1, SCP2, SDCBP, SELENOP, SERINC5, SERPINA5, SERPINH1, SFRP4, SGK1, SH3BGRL, SLC24A3, SLC25A5, SLC26A2, SLC26A7, SLC39A6, SLC5A3, SLPI, SNTN, SORD, SOSTDC1, SPA17, SPARC, SPARCL1, SPATA18, SPMIP6,
SPON1, SRP14, SRPX, SSR4, STX18, SULF2, TEKT1, TFPI2, TM9SF2, TMEM100, TMEM101, TMEM200A, TMEM231, TMEM45A, TMSB10, TMSB4X, TMT1A, TPI1, TPPP3, TPT1, TSPAN13, TUBB4B, TXNIP, UBB, UBC,
UCA1, UCP2, UFC1, UGT2B17, USP32P2, VIM, VTCN1, WDR54, WFDC1, WFDC2, YBX1, YWHAE

Down-regulated or lower (313):
NME1-NME2, ZNF559, MAFF, RPS5, MRFAP1, EIF3L, C1orf198, GPR137B, RARRES2, FJX1, NTN4, RPL19, RPS13, VLDLR, RPS19, RPL32, FHL2, PMEPA1, MFAP2, NOP58, RPS3A, RPS26, SOX9, RPL4, KLF10,
ASPN, HLA-DRB1, IFITM1, RPL13, BEX1, TSC22D1, IRS1, PPP1R15B, RGL1, HLA-DQA1, RPLP2, ATP2B1, IGFBP6, CTSB, RPL13AP6, RPL8, EIF3E, CRIM1, RPL23, EEF1G, RTRAF, PRNP, CCNL1, CPED1, CFI,
PAM, C11orf96, TAGLN, ST13, PFDN5, MYH10, LAPTM4B, LUM, TOMM7, TSPYL4, SPON2, FOXQ1, HNRNPR, XIST, CCN2, IER2, YWHAG, RPL5, BEX2, ZFP36L2, RPL29, JUNB, ATF3, FOS, NFKBIZ,
SNRPD2, LOC100507625, RPS23, HLA-DPA1, PROM1, LEPROT, CLU, RPSA, LOC728825, LBH, PDGFD, VCAN, RPL18AP3, UBA52, NPTN, MXRA5, HSPA1A, CEBPB, MIR1244-3, EGR3, RGS2, TOMM20, CNBP, SERPING1, GPRASP1,
ADAMTS1, PTTG1IP, ARLN, RPL18, NAMPT, CHL1, SETD1B, UBD, EIF3G, RPL17, FZD10, LTBP2, PHB2, LEPR, RPL7, CD59, MIR23AHG, BCAT1, EID1, DSTN, HNRNPA1, PCDHB16, RPL38, IRF2BPL, ABLIM1,
TRMT112, EIF1B, TM2D3, RAI14, AHR, RPL21, JUN, LOC100133583, FGF9, RPL36, ATP9A, AEBP1, FNDC1, ZFP36, GPNMB, SFPQ, LTF, EIF4B, PRSS23, SNRPG, ANXA3, HNRNPK, BEX4, TRIB1, SELENOM,
EDF1, MGP, ISM1, SRSF2, EFHD1, EGR1, RPS12, CBX7, C12orf57, RPL35A, SMIM26, RPL24, CREG1, HTRA1, TPM1, PTP4A2, WIF1, RPL36AL, RNASE4, HLA-DRB3, RPS16, PABPC3, FMOD, NACA, SRSF5,
SNHG6, RPS7, LTA4H, ADIRF, VMP1, LOC100505650, EEF1B2, RPL30, ADAR, FILIP1L, NUCLEOLIN, CUTA, LGR5, NCOA7, TCERG1, RPS24, GEM, KLF4, IGFBP3, EEF1D, MMP7, RPS29, CSRP1, CIRBP, RPL23A,
RPL9, IER3, EIF3D, RPS6, TIMP1, RPL10, HSP90AB1, MAT2A, CDKN1B, SRSF7, PTMAP5, RPL11, FOSB, TMEM123, HNRNPH3, NR1D2, DCN, MIR21, NR4A2, MDK, NBL1, DEGS1, RPS27A, FBLN5, RARRES1,
RPL35, CCN1, RHEX, EIF3H, IL6, LOC100506948, ZFAS1, KMT2E, PTMA, EIF1, MIR100HG, RPS25, BTF3, ACTB, ISCU, SKP1, BTG2, HMCN1, EIF4A3, SNHG16, RPL14, RPS27, DUSP1, RPS3, SNHG8,
RPL34, CCL2, UXT, NOP53, RGS4, S100A4, RPS21, UGCG, SLC25A6, KCTD12, NR4A1, RPS8, CLK1, NSA2, TNFSF10, RBBP8, PPL, RACK1, RPS20, ANP32B, RPL15, ZNRF3, TUBA1A, RPS15A, FBL,
EPB41L4A-AS1, GPX3, NPM1, TCIM, BHLHE40, SNHG1, PLS3, EMX2, TRBC1, HTR2B, TMA7, HLA-DRB5, RPS11, PROS1, YWHAQ, H19, RSL24D1, MFAP4, EIF2S3, LCN2, FAU, RPL22, PJA2, MYADM, TOB1,
HLA-DRA, H3-3B, LYZ, SUMO2, ODC1, EGR2, RPS15, DUSP5, DEK, RPS14P3, RPL13A, FDCSP, CFHR1
